Gene list: BRD-K52497027
Species: Homo sapiens
Database: Harmonizome dataset LINCS L1000 CMAP Chemical Perturbation Consensus Signatures
Set type: small molecule perturbation
Association: gene-small molecule associations by differential expression of gene following small molecule perturbation
Measurement: gene expression by L1000 assay

Increased expression (11):
- IARS2 (isoleucyl-tRNA synthetase 2, mitochondrial)
- DNMT3A (DNA methyltransferase 3 alpha)
- PSME1 (proteasome activator subunit 1)
- KALRN (kalirin RhoGEF kinase)
- CCDC33 (coiled-coil domain containing 33)
- EPS8L1 (EPS8 signaling adaptor L1)
- TLR4 (toll like receptor 4)
- EFCAB6 (EF-hand calcium binding domain 6)
- OVGP1 (oviductal glycoprotein 1)
- DNAI1 (dynein axonemal intermediate chain 1)
- DNAI2 (dynein axonemal intermediate chain 2)

Decreased expression (7):
- SIRT3 (sirtuin 3)
- CASP10 (caspase 10)
- ID4 (inhibitor of DNA binding 4)
- RIC8A (RIC8 guanine nucleotide exchange factor A)
- ELN (elastin)
- CEMIP (cell migration inducing hyaluronidase 1)
- RTF1 (RTF1 homolog, Paf1/RNA polymerase II complex component)
